Organism: Homo sapiens
Source: Harmonizome dataset LINCS L1000 CMAP Signatures of Differentially Expressed Genes for Small Molecules
Set type: small molecule perturbation
Association: gene-small molecule associations by differential expression of gene following small molecule perturbation
Measurement: gene expression by L1000 assay

Increased expression (59):
1060P11.3, ALDOC, APOD, ARF4, ASS1, ATP1B1, ATP6V1D, BBX, BHLHE41, CALU, CBLB, CHN2, COL11A1, COL5A2, COL6A1, COPA, COPB2, COPG1, CREB3L1, CREB3L2, DAP, DDIT4, DUSP4, EGR3, FAM114A1,
GFPT1, GOLT1B, GULP1, HERPUD1, JMJD6, KCTD12, KDELR2, KDELR3, MAGED1, MARCKS, MICAL2, MUC5B, NPTX2, NUCB2, PAPSS2, PDGFRL, PEG3, PGM1, PTGIS, PTPRD, PTPRO, QPCT, S100P, SEC24D, SHMT2,
SMCO4, SSR1, THBS2, TMEM45A, TXNIP, UFM1, VAT1, WIPI1, ZBTB18

Decreased expression (19):
CCNF COCH EFEMP1 ENDOD1 EPHA3 GGH HEY1 IGSF3 LTBP1 MECOM NETO2 ODC1 PRKCD PSMD2 ROBO1 RRS1 TMEM164 TMSB15A TP53I3

Set: BRD-K10207760_-666_MCF7_24.0_h_10.0_um
